Organism: Homo sapiens
Source: Enrichr library RNAseq Automatic GEO Signatures Human
Set type: genes differentially expressed between conditions of a GEO RNA-seq study

Up-regulated or higher (250):
H4C8, PROZ, TBC1D22B, TOR1AIP2, UVRAG, IRF1, TMED7-TICAM2, GEM, IL17REL, EPC1, CLDN1, CPA2, SLC6A13, FRMD3, FOS, IL32, AGO2, SNIP1, MRC1, POLH, AP006285.2, CNKSR3, CD300C, INO80, CITED2,
NRIP1, ZHX2, NFKB2, PPP6R3, HOMER1, CNST, DIP2C, RND3, ZNF317, RNF103, SLC3A2, RIMKLB, TMEM236, ZC3H7A, PPP4R1, METRNL, NR4A2, C11orf96, KRTAP5-1, PROX1, RP11-69H7.2, CD300LB, TNFAIP3, RRP12, SIK2,
PDLIM3, AHR, ZNF462, KCNB2, SWAP70, DDIT3, AMOTL2, C9, JMJD1C, ATF3, CXCL2, CLK1, ARX, DUSP16, PRICKLE1, NFKBIE, JADE1, KDM6B, ETF1, XPO6, EYA4, SQSTM1, TRIP11, RP11-29H23.5, IL23A,
TJP1, CREB5, ZCCHC8, REL, SLC39A12, GARIN4, YTHDC1, BCAR3, QKI, CCDC68, PRDM4, SIK1, MYRFL, PIP4K2A, KDM6A, ADIRF, SLC22A1, NFKBIA, MAPK4, CH507-42P11.8, FOXO1, KCNN2, USP32P2, HHATL, CNOT4,
FBXO25, GCNA, MORC3, MAP3K12, SYNE1, WAC, EPHA2, PIGA, GZF1, PCSK2, MYH3, SYNJ1, VPS37B, FAM153B, FRMD5, BDP1, ZBTB21, FOSL2, GPATCH8, DYRK1A, RLF, EGR1, C4A, SELE, ARIH1,
MRNIP, BMP6, SNORC, LATS2, KLF6, TENM3, ERN1, EPC2, AP006285.1, NFKBIZ, KLF5, OSGIN2, CSRNP1, TIPARP, SLC25A33, RIOK3, NID1, DIAPH3, DHX36, JUN, ZBTB10, NR4A1, RMC1, CSGALNACT1, FOSB,
LTBP1, H4C15, OTUD3, IER2, RGPD1, MXD1, PIM3, LTBP2, DUSP1, CCNL1, TTC33, NR4A3, DTNA, H3C15, RELB, ADAMTS9, GPBP1, ZBTB38, RPL13AP20, HDAC9, KAT6A, DOCK4, ZNF274, EIF2AK3, AREG,
BMP2, CEP350, MYC, SLMAP, IQCN, NSRP1, PPM1D, SPDYA, CHD2, ZFP36, SARM1, RIOK1, RP11-203P23.2, RABEP1, RAB8B, IPPK, RGPD2, RORA, IRAK2, DLC1, EDN1, NHLH1, SEC24A, FAM43A, AGPAT5,
ELF3, LMCD1, MAP3K14, MEF2D, FAM184B, SLC13A3, TACC1, THBS1, BHLHE40, NOCT, LIF, INTS6, EFCAB8, NAMPT, DUSP8, HPX, PIP5K1A, LHFPL4, WEE1, NFKB1, NEDD4L, PLK2, BCL2L11, ZC3H12C, FAM193A,
TBC1D9, USP36, DKK1, GRIK1, HES4, ELL2, SAMD4A, EGR4, LETM2, HIVEP2, RP11-844P9.2, MIDEAS, H3C14, PARD6B, CXCL11, IFNA20P, HIVEP1, IFRD1, IL1RAP, SLC25A25, STAG1, CFAP144P1, ANKRD37, FAM153A, CXCL8

Down-regulated or lower (250):
ABCB4, AC006011.4, AC241585.1, ACAD9, ACAT1, ACCS, ACP2, ACSL5, AGA, AHSA2P, AIFM1, AKR1A1, ALDH2, ANAPC5, ANTXR1, AP2M1, APLP2, AQP7, ARHGEF19, ARL16, ARMCX1, ATP5MF, ATP6AP1, B9D1, BAHCC1,
BCAP31, BCAT2, CCDC71, CCT8P1, CDC25B, CDH3, CDK5RAP3, CHIAP2, CHMP1B2P, CHTF18, CIB1, CLGN, CLSTN3, CMAS, CMC1, CNIH4, COG4, COMMD4, COPS6, COPS7B, COX11, COX16, COX5B, COXFA4, CRYBB2P1,
CRYZ, CSAD, CTC-260E6.9, CTSH, CZIB, DCST1, DHPS, DHRS1, DHRS4L2, DMAP1, DNAAF10, DSN1, DUSP23, DZIP1L, EBP, EIF3CL, ENY2, EPN3, EPOR, EXOSC1, EXOSC7, FAHD1, FAM156A, FASTKD1, FBXO9,
FDPS, FMC1-LUC7L2, FMNL3, FN3KRP, FSBP, GALT, GGT5, GLG1, GOLIM4, GSS, GSTM4, HILPDA, HNRNPH2, HSP90B1, IDH1, IDH3B, IDH3G, IFT122, IGSF9, IL11RA, INO80B, IRX6, ITGAE, IVD, KB-1269D1.8,
KLHDC3, KRTCAP2, LAMTOR4, LCN12, LGMN, LHCGR, LRMDA, LRP1, LRPAP1, LRRC36, LRRC45, LY6E, MAN1B1, MATCAP1, MBL1P, MBTPS1, MCRIP2, MEGF6, METTL17, MFAP2, MGST3, MLEC, MLXIPL, MRI1, MRPL34,
MRPL53, MTFR1L, MXD3, MYDGF, NDRG2, NDUFA11, NDUFA3, NDUFA7, NDUFB1, NDUFB6, NDUFS2, NDUFS6, NDUFS8, NDUFV1, NEDD8, NFATC4, NME1-NME2, NMRAL1, NOL12, NPRL2, NUDT14, OAZ1, OGFOD3, OGG1, OSGEP,
OVCH2, PABIR2, PAM16, PARP1, PASK, PCDHA14, PCDHB2, PCDHGB7, PET100, PHB1, PIH1D1, PIK3C2B, PIK3R3, PIN1, PJA1, PLPP5, PMVK, POP5, PPIC, PRICKLE4, PRKCSH, PRXL2A, PSAP, PSMB6, PSMD4,
PTK7, RAB3D, RAB4B-EGLN2, RABAC1, RANGRF, RCCD1, REX1BD, RNASEH2C, RNF26, RP11-544M22.13, RP11-80H5.5, RP11-949J7.8, RPUSD3, SARS2, SAYSD1, SCG5, SDHAP3, SDR39U1, SEC31B, SELENOF, SELENOW, SFXN2, SHLD1, SHMT1, SIVA1,
SLAMF8, SLC25A27, SLC27A3, SLC2A11, SLC33A2, SLC50A1, SLCO2A1, SMIM26, SMIM8, SMPDL3B, SNHG33, SPAG7, SPCS2P4, SPPL2B, SSXP10, SUMO3, TDP1, TECR, THOC3, TIMM13, TMED9, TMEM143, TMEM179B, TMEM208, TMEM234,
TMEM278, TMEM35B, TMEM37, TMEM50A, TMEM50B, TPM1, TPPP3, TRAPPC4, TRMT2B, TRO, TRPT1, TSPYL4, TSTD1, UBB, UBL5, UROD, VWA2, WDR27, WDR83OS, WLS, YIF1A, ZDHHC8BP, ZMIZ1, ZNF599, ZNHIT1

Set: Alveolar Epithelial-Like Days Sars-Cov-2 GSE153277 1
Study: GSE153277
